Organism: Homo sapiens
Source: Harmonizome dataset LINCS L1000 CMAP Signatures of Differentially Expressed Genes for Small Molecules
Set type: small molecule perturbation
Association: gene-small molecule associations by differential expression of gene following small molecule perturbation
Measurement: gene expression by L1000 assay

Increased expression (34):
- ASNS (asparagine synthetase (glutamine-hydrolyzing))
- AKR1C1 (aldo-keto reductase family 1 member C1)
- IRS2 (insulin receptor substrate 2)
- GCLC (glutamate-cysteine ligase catalytic subunit)
- RTN1 (reticulon 1)
- GSTP1 (glutathione S-transferase pi 1)
- MYOF (myoferlin)
- DDX3Y (DEAD-box helicase 3 Y-linked)
- RPS4Y1 (ribosomal protein S4 Y-linked 1)
- TPD52L1 (TPD52 like 1)
- AQP3 (aquaporin 3 (Gill blood group))
- IFRD2 (interferon related developmental regulator 2)
- FOXD1 (forkhead box D1)
- AKR1C3 (aldo-keto reductase family 1 member C3)
- TARBP1 (tRNA guanosine 2 -O-methyltransferase TARBP1)
- ANXA3 (annexin A3)
- S100P (S100 calcium binding protein P)
- INPP4B (inositol polyphosphate-4-phosphatase type II B)
- AZGP1 (alpha-2-glycoprotein 1, zinc-binding)
- 1060P11.3
- KBTBD11 (kelch repeat and BTB domain containing 11)
- MSRB2 (methionine sulfoxide reductase B2)
- SIK1 (salt inducible kinase 1)
- FOS (Fos proto-oncogene, AP-1 transcription factor subunit)
- MSMB (microseminoprotein beta)
- PRKCB (protein kinase C beta)
- TARP (TCR gamma alternate reading frame protein)
- EIF1AY (eukaryotic translation initiation factor 1A Y-linked)
- KDM5D (lysine demethylase 5D)
- PRKAG2 (protein kinase AMP-activated non-catalytic subunit gamma 2)
- CITED2 (Cbp/p300 interacting transactivator with ED-rich tail 2)
- CCNG2 (cyclin G2)
- CDC42EP3 (CDC42 effector protein 3)
- PHGDH (phosphoglycerate dehydrogenase)

Decreased expression (60):
PLIN2, SMAD3, RNASE1, PTX3, AQP1, COL1A1, PLA1A, PROM1, F13A1, IL6, THBD, LMO2, EMP1, KRT19, SERPINF1, NFKBIA, SPAG4, BHLHE41, ELOVL2, TUBB2B, MAP1B, CADM1, MX1, CYBA, CXCL8,
SRPX, TNS1, TUBB2A, MAL, IFIT1, IRF7, IER3, SERPINB9, MSX1, CAV1, TCTN1, GAS7, EEF1A2, SCGB2A2, ABCA8, MARCKSL1, IFI16, CCNB1, KCTD12, XIST, GNG11, PLAT, MDK, CD93, CCL2,
IFI27, ISG15, PRAME, P4HA2, ALDH1A2, TNFAIP6, HSP90B1, SLC6A8, LOC100505650, PPP2R3C

Gene list: BRD-K51575138_TPCA-1_HA1E_24_h_1.11_um
